metyrapone-4606
Homo sapiens, Harmonizome dataset CMAP Signatures of Differentially Expressed Genes for Small Molecules

Set type: small molecule perturbation
Association: gene-small molecule associations by differential expression of gene following small molecule perturbation
Measurement: gene expression by microarray

Increased expression (99):
A4GALT, ACAA2, ADGRL3, ADGRL4, AKT2, ANKRD6, ARHGEF10, ARK2N, ARTN, BHMT2, BMPR1B, BPY2, C1orf54, CAMK2B, CARTPT, CBLIF, CCDC28B, CCR4, CCR7, CD19, CDC42BPA, CDHR5, CDK13, CEMP1, CLTCL1,
CNKSR2, CNOT9, CPLANE1, CRISP2, CRYBA2, DDN, DGCR5, ELP1, EPB42, FCGR2A, FLJ11292, FOXD2, FYB1, GCNT3, GNL3LP1, GPR52, HNMT, HOXB2, HPGDS, HRG, IGH, IGL, IL2, ING2, JPH3,
KIR2DS4, KLHL25, LARGE1, LDAH, LILRA1, LOC390998, LPL, MCF2, MLXIP, MSR1, NF1, NME8, NPR1, PAX8, PCDH1, PDE4DIP, PDGFB, PDLIM3, PEX3, PHF20L1, PNPLA2, POU2F2, PSCA, PSG9, PURA,
RCE1, RDH8, RHO, RNF122, RPL23AP32, SCN10A, SEMG2, SEZ6L, SKIL, SPARC, SPART, SPRR1A, SRRT, ST3GAL4, ST8SIA4, SYT17, TAP2, TP53AIP1, TRPM1, TSBP1, TSPY1, TUBA4B, ZCWPW1, ZNF440

Decreased expression (96):
TAF13, NDP, PHC1, TCTN1, BCORL1, ZFP30, HDAC7, PAK6, ZNF227, POLM, RIN1, ABCG2, ABCA7, ST6GALNAC2, SNAPC2, ASPSCR1, ZNF204P, ARHGEF26, PLD2, ABCB8, MRNIP, MXD3, EPHX2, MGC12488, SLC26A6,
RAP1GAP2, SPIDR, PODXL2, ABCA11P, CCZ1B, TTC17, CORO2A, UIMC1, NOL12, CD70, GLS2, PLEKHB1, BGLAP, SLC4A8, GTF2IRD1, GNA14, PPP1R3C, GTF2I, ZNF34, ANKFY1, ZNF177, ZNF222, ADGRF1, TMEM53, TSKU,
NAG18, ZBTB39, LMCD1, MYLIP, NUPR1, TUBG2, NFKBIL1, CENPT, FZD3, ADAMTS3, METTL25B, KIAA0513, DNM3, HOOK1, WDR76, KCTD20, PLCD1, RUSC2, TRPM2, FZD8, OLFM4, ZC3H12A, SSBP3, DTX2, AMT,
AKT1, GAB2, TBL1XR1, TRIM66, DCAF13, AAAS, MITF, NOL6, PLEKHM2, PGCKA1, MBTD1, CEP85, PROSER1, ADAM15, H2AC15, FBXW12, RHOBTB2, GPR39, STK16, IL17RA, PLEKHO1
